MGS1438 Murine quad STAT5ab KO growth hormone treated v untreated GSE14710
Mus musculus, Enrichr library SysMyo Muscle Gene Sets

Study: GSE14710
Set type: genes differentially expressed in disease samples or models against controls
Resource: http://sys-myo.rhcloud.com/

Down-regulated or lower (94):
- Ksr1 (kinase suppressor of ras 1)
- Hs3st5 (heparan sulfate (glucosamine) 3-O-sulfotransferase 5)
- Ebpl (emopamil binding protein-like)
- Mcam (melanoma cell adhesion molecule)
- Adrb3 (adrenergic receptor, beta 3)
- Msrb2 (methionine sulfoxide reductase B2)
- Tmem167b (transmembrane protein 167B)
- Pwwp3b (PWWP domain containing 3B)
- Vwa1 (von Willebrand factor A domain containing 1)
- Spr (sepiapterin reductase)
- Ubxn2a (UBX domain protein 2A)
- Ca3 (carbonic anhydrase 3)
- Gpx3 (glutathione peroxidase 3)
- Ccdc117 (coiled-coil domain containing 117)
- H2-Ab1 (histocompatibility 2, class II antigen A, beta 1)
- Fam98b (family with sequence similarity 98, member B)
- Plpp7 (phospholipid phosphatase 7 (inactive))
- Plekhb2 (pleckstrin homology domain containing B2)
- Id1 (inhibitor of DNA binding 1, HLH protein)
- Tpst1 (protein-tyrosine sulfotransferase 1)
- Mmp9 (matrix metallopeptidase 9)
- Gypc (glycophorin C)
- Prxl2c (peroxiredoxin like 2C)
- Clic1 (chloride intracellular channel 1)
- Ccrl2 (C-C motif chemokine receptor-like 2)
- Ccl24 (C-C motif chemokine ligand 24)
- Six1 (sine oculis-related homeobox 1)
- Tbpl1 (TATA box binding protein-like 1)
- Scara3 (scavenger receptor class A, member 3)
- Mgll (monoglyceride lipase)
- Mrpl41 (mitochondrial ribosomal protein L41)
- Ccnd1 (cyclin D1)
- Cdh5 (cadherin 5)
- Asb8 (ankyrin repeat and SOCS box-containing 8)
- Trarg1 (trafficking regulator of GLUT4 (SLC2A4) 1)
- Dpy30 (dpy-30, histone methyltransferase complex regulatory subunit)
- Palm (paralemmin)
- Lmod1 (leiomodin 1 (smooth muscle))
- Cited4 (Cbp/p300-interacting transactivator, with Glu/Asp-rich carboxy-terminal domain, 4)
- Tmem45b (transmembrane protein 45b)
- Rasd1 (RAS, dexamethasone-induced 1)
- Enpp5 (ectonucleotide pyrophosphatase/phosphodiesterase 5)
- Mapre3 (microtubule-associated protein, RP/EB family, member 3)
- Nr1d1 (nuclear receptor subfamily 1, group D, member 1)
- Cdkn2c (cyclin dependent kinase inhibitor 2C)
- Anxa3 (annexin A3)
- Pfdn4 (prefoldin 4)
- Smtn (smoothelin)
- Mrtfa (myocardin related transcription factor A)
- Rpa3 (replication protein A3)
- Tmbim6 (transmembrane BAX inhibitor motif containing 6)
- Unc119 (unc-119 lipid binding chaperone)
- Cacng6 (calcium channel, voltage-dependent, gamma subunit 6)
- Cep20 (centrosomal protein 20)
- Cib2 (calcium and integrin binding family member 2)
- Cd74 (CD74 antigen (invariant polypeptide of major histocompatibility complex, class II antigen-associated))
- Trim13 (tripartite motif-containing 13)
- Sack1d (scaffolding CK1 anchoring protein D)
- Tm2d3 (TM2 domain containing 3)
- Slc40a1 (solute carrier family 40 (iron-regulated transporter), member 1)
- Mcpt4 (mast cell protease 4)
- Rarb (retinoic acid receptor, beta)
- Fgf18 (fibroblast growth factor 18)
- Klf4 (Kruppel-like transcription factor 4 (gut))
- Usp18 (ubiquitin specific peptidase 18)
- Cnn2 (calponin 2)
- Pik3ip1 (phosphoinositide-3-kinase interacting protein 1)
- Kcng4 (potassium voltage-gated channel, subfamily G, member 4)
- Srebf1 (sterol regulatory element binding transcription factor 1)
- Lsm10 (U7 snRNP-specific Sm-like protein LSM10)
- Smad6 (SMAD family member 6)
- Art1 (ADP-ribosyltransferase 1)
- Mrpl14 (mitochondrial ribosomal protein L14)
- 9330159F19Rik (RIKEN cDNA 9330159F19 gene)
- Kcna7 (potassium voltage-gated channel, shaker-related subfamily, member 7)
- Trp53i11 (transformation related protein 53 inducible protein 11)
- Clec4a3 (C-type lectin domain family 4, member a3)
- Blvrb (biliverdin reductase B)
- Dap (death-associated protein)
- Fzd7 (frizzled class receptor 7)
- Anapc10 (anaphase promoting complex subunit 10)
- Fbxw7 (F-box and WD-40 domain protein 7)
- Tnxb (tenascin XB)
- Add3 (adducin 3)
- Rchy1 (ring finger and CHY zinc finger domain containing 1)
- Rgma (repulsive guidance molecule family member A)
- Ddah2 (DDAH family member 2, ADMA independent)
- Cmtm7 (CKLF-like MARVEL transmembrane domain containing 7)
- Dll1 (delta like canonical Notch ligand 1)
- H2-Aa (histocompatibility 2, class II antigen A, alpha)
- Spata1 (spermatogenesis associated 1)
- Tsnax (translin-associated factor X)
- Gng11 (guanine nucleotide binding protein (G protein), gamma 11)
- Sulf2 (sulfatase 2)
